Perturb_11645_KD_LNX2_SRP113334
Homo sapiens, Harmonizome dataset PerturbAtlas Signatures of Differentially Expressed Genes for Gene Perturbations

KD perturbation targeting LNX2 in Lung fibroblast IMR90 cell line (Study accession: SRP113334) (PerturbAtlas)

Set type: gene perturbation
Association: gene-gene perturbation associations by differential expression of gene A following perturbation of gene B
Measurement: gene expression by RNA-seq

Increased expression (100):
- HNRNPH1 (heterogeneous nuclear ribonucleoprotein H1)
- ZNF770 (zinc finger protein 770)
- TTC14 (tetratricopeptide repeat domain 14)
- SC5D (sterol-C5-desaturase)
- ARHGAP29 (Rho GTPase activating protein 29)
- BCAT1 (branched chain amino acid transaminase 1)
- CLGN (calmegin)
- CD47 (CD47 molecule)
- BICC1 (BicC family RNA binding protein 1)
- DNAJB9 (DnaJ heat shock protein family (Hsp40) member B9)
- LY96 (lymphocyte antigen 96)
- PPP1CB (protein phosphatase 1 catalytic subunit beta)
- LYPLAL1 (lysophospholipase like 1)
- C1GALT1 (core 1 synthase, glycoprotein-N-acetylgalactosamine 3-beta-galactosyltransferase 1)
- SCAF11 (SR-related CTD associated factor 11)
- MCFD2 (multiple coagulation factor deficiency 2, ER cargo receptor complex subunit)
- AK5 (adenylate kinase 5)
- GOLT1B (golgi transport 1B)
- FAS (Fas cell surface death receptor)
- STT3B (STT3 oligosaccharyltransferase complex catalytic subunit B)
- MARCHF7 (membrane associated ring-CH-type finger 7)
- SNRPE (small nuclear ribonucleoprotein polypeptide E)
- KITLG (KIT ligand)
- PTGES3 (prostaglandin E synthase 3)
- AXL (AXL receptor tyrosine kinase)
- N4BP2L2 (NEDD4 binding protein 2 like 2)
- NDUFC2 (NADH:ubiquinone oxidoreductase subunit C2)
- DSEL (dermatan sulfate epimerase like)
- CUL5 (cullin 5)
- DNTTIP2 (deoxynucleotidyltransferase terminal interacting protein 2)
- IFNAR1 (interferon alpha and beta receptor subunit 1)
- SLC38A6 (solute carrier family 38 member 6)
- NAA15 (N-alpha-acetyltransferase 15, NatA auxiliary subunit)
- CCDC82 (coiled-coil domain containing 82)
- CAMK2D (calcium/calmodulin dependent protein kinase II delta)
- CD58 (CD58 molecule)
- PUS7L (pseudouridine synthase 7 like)
- ELMOD2 (ELMO domain containing 2)
- SYPL1 (synaptophysin like 1)
- NAE1 (NEDD8 activating enzyme E1 subunit 1)
- GINM1 (glycosylated integral membrane protein 1)
- RMDN2 (regulator of microtubule dynamics 2)
- CD164 (CD164 molecule)
- UBLCP1 (ubiquitin like domain containing CTD phosphatase 1)
- ORC4 (origin recognition complex subunit 4)
- GNG11 (G protein subunit gamma 11)
- GLMN (glomulin)
- DCPH1 (damage control phosphatase 1)
- RIN2 (Ras and Rab interactor 2)
- ARMCX2 (armadillo repeat containing X-linked 2)
- BCLAF1 (BCL2 associated transcription factor 1)
- BNIP2 (BCL2 interacting protein 2)
- SNX14 (sorting nexin 14)
- GMFB (glia maturation factor beta)
- UGP2 (UDP-glucose pyrophosphorylase 2)
- PSMD12 (proteasome 26S subunit, non-ATPase 12)
- SDCBP (syndecan binding protein)
- FGF7 (fibroblast growth factor 7)
- PPIL4 (peptidylprolyl isomerase like 4)
- ARL6IP1 (ARL6 interacting reticulophagy regulator 1)
- GPR180 (G protein-coupled receptor 180)
- NUCB2 (nucleobindin 2)
- CCND2 (cyclin D2)
- WTAP (WT1 associated protein)
- WASHC4 (WASH complex subunit 4)
- RAD17 (RAD17 checkpoint clamp loader component)
- SMARCAD1 (SNF2 related chromatin remodeling ATPase with DExD box 1)
- ACTR6 (actin related protein 6)
- UGGT2 (UDP-glucose glycoprotein glucosyltransferase 2)
- PERP (p53 apoptosis effector related to PMP22)
- ARL8B (ARF like GTPase 8B)
- FGF5 (fibroblast growth factor 5)
- UBA6 (ubiquitin like modifier activating enzyme 6)
- MSMO1 (methylsterol monooxygenase 1)
- CALM2 (calmodulin 2)
- LIG4 (DNA ligase 4)
- ZUP1 (zinc finger containing ubiquitin peptidase 1)
- ERLEC1 (endoplasmic reticulum lectin 1)
- C1GALT1C1 (C1GALT1 specific chaperone 1)
- KYAT3 (kynurenine aminotransferase 3)
- TRNT1 (tRNA nucleotidyl transferase 1)
- UBE2D3 (ubiquitin conjugating enzyme E2 D3)
- RNF139 (ring finger protein 139)
- INSL6 (insulin like 6)
- SRSF6 (serine and arginine rich splicing factor 6)
- SSB (small RNA binding exonuclease protection factor La)
- CITED2 (Cbp/p300 interacting transactivator with ED-rich tail 2)
- RCHY1 (ring finger and CHY zinc finger domain containing 1)
- HNRNPH2 (heterogeneous nuclear ribonucleoprotein H2)
- STXBP3 (syntaxin binding protein 3)
- PGF (placental growth factor)
- TLK1 (tousled like kinase 1)
- IKBIP (IKBKB interacting protein)
- CFAP97 (cilia and flagella associated protein 97)
- TXNL1 (thioredoxin like 1)
- TGDS (TDP-glucose 4,6-dehydratase)
- PGRMC1 (progesterone receptor membrane component 1)
- HMGCS1 (3-hydroxy-3-methylglutaryl-CoA synthase 1)
- SMC3 (structural maintenance of chromosomes 3)
- STEAP1 (STEAP family member 1)

Decreased expression (100):
PDLIM4, TGM2, NDUFAF3, IFITM3, ATP5MC1, CCND1, C19orf53, GNAS, RPL10A, RPL13, NDUFS5, DAXX, RPLP0, PFDN2, PTTG1, HSPB1, IFITM2, BBLN, TPM2, METTL26, POLR2F, PDLIM1, C1orf122, RPL7A, S100A13,
MEA1, GAL, SERF2, ELOB, SPON2, CMTM3, GYPC, RPL3, ANAPC11, LGALS1, PSME1, PHPT1, PSMB4, RNASEH2C, UBE2C, COX8A, NT5DC2, GFPT2, MYG1, LAMTOR2, AURKAIP1, RPS2, GNAI2, RPS11, RRAS,
RPS14, ATP5MC2, RPS8, ATP5F1D, ROMO1, PHLDA2, RPL23A, CDK16, MRPL27, CIAO2B, RPS6, TMSB10, PRAF2, CIB1, DESI1, CRIP2, COX6B1, IGFBP4, RPL13A, TRMT112, C12orf57, GPX4, DPCD, OST4, TBCB,
FAM162A, RPS15A, POLR2J, COX4I1, SH3BGRL3, GADD45GIP1, DDA1, RPL32, MRPS15, RPL29, SELENOM, KANK2, RPL18, PPP1R18, ETFB, TADA3, POLR2G, RPL8, YKT6, NDUFS6, IFNGR2, MAPKAPK2, NDUFB10, RPL36, NME1
